# Regorafenib_NCI-H460

Organism: Homo sapiens
Source: Harmonizome dataset Tahoe Therapeutics Tahoe 100M Perturbation Atlas
Set type: drug perturbation
Association: gene-drug perturbation associations by differential expression of gene following drug perturbation
Measurement: gene expression by RNA-seq

Regorafenib perturbation in NCI-H460 cell line (Tahoe Therapeutics)

Increased expression (100):
PDE4D EFNA5 PCBP3 ADAMTS6 EPB41L3 ZC3HAV1 PTMA NRCAM PTGR1 NAMPT FAM13A SLC39A8 GBE1 LUC7L3 NPM1 TMX4 OGA KMT2E IGFBP3 PYGL LIMCH1 TGFBI TAF15 SEMA3A COL5A2
CENPF RBMS3 CYP1B1 DGKD HNRNPU MGAT5 ESYT2 MTR PNISR TNFRSF19 COL4A5 PDE10A ANP32B RPL4 CXCL1 CHD1L PTPN12 DDIT4 TNIP1 DYNC2I1 TPM3 MFF AGFG1 P4HA1 SET
DDX60 MKI67 SLC16A6 ZNF292 SLF1 IMMP2L GPRIN3 SERPINB2 PGK1 ANKRD36 SLC25A37 NFE2L1 BHLHE40 DLGAP1 ANKRD12 INSIG2 TFPI BRWD3 NGLY1 PHF21A MYOF RNF24 BCAS3 PPFIA4 WDFY2
HDGF AVL9 KTN1 MAP2K1 CTNND2 CDCP1 YEATS2 CNOT8 METTL15 BCLAF1 WARS1 GREM2 S100A6 ZMYND8 ANKRD11 PDPK1 NEMF PRKRIP1 PDGFA MLKL ASPM RAI1 SBF2 RNF145 TOP2A

Decreased expression (100):
- GAPDH (glyceraldehyde-3-phosphate dehydrogenase)
- HSP90B1 (heat shock protein 90 beta family member 1)
- CD55 (CD55 molecule (Cromer blood group))
- HSPA5 (heat shock protein family A (Hsp70) member 5)
- FN1 (fibronectin 1)
- TPT1 (tumor protein, translationally-controlled 1)
- ABL2 (ABL proto-oncogene 2, non-receptor tyrosine kinase)
- FTL (ferritin light chain)
- PABPC1 (poly(A) binding protein cytoplasmic 1)
- ZSWIM6 (zinc finger SWIM-type containing 6)
- CDH13 (cadherin 13)
- VCL (vinculin)
- TXNRD1 (thioredoxin reductase 1)
- HERC4 (HECT and RLD domain containing E3 ubiquitin protein ligase 4)
- ARIH1 (ariadne RBR E3 ubiquitin protein ligase 1)
- FTH1 (ferritin heavy chain 1)
- TMSB10 (thymosin beta 10)
- FMNL2 (formin like 2)
- EIF1 (eukaryotic translation initiation factor 1)
- CXCL8 (C-X-C motif chemokine ligand 8)
- VIM (vimentin)
- ATP2B1 (ATPase plasma membrane Ca2+ transporting 1)
- EXT1 (exostosin glycosyltransferase 1)
- LDHA (lactate dehydrogenase A)
- JMJD1C (jumonji domain containing 1C)
- AKAP13 (A-kinase anchoring protein 13)
- RPL31 (ribosomal protein L31)
- PM20D1 (peptidase M20 domain containing 1)
- DOCK4 (dedicator of cytokinesis 4)
- SMAD2 (SMAD family member 2)
- FNDC3A (fibronectin type III domain containing 3A)
- SLC38A2 (solute carrier family 38 member 2)
- EZR (ezrin)
- COL8A1 (collagen type VIII alpha 1 chain)
- P4HB (prolyl 4-hydroxylase subunit beta)
- RPLP0 (ribosomal protein lateral stalk subunit P0)
- DST (dystonin)
- SRGAP1 (SLIT-ROBO Rho GTPase activating protein 1)
- RPS24 (ribosomal protein S24)
- PDIA3 (protein disulfide isomerase family A member 3)
- RPL12 (ribosomal protein L12)
- BASP1 (brain abundant membrane attached signal protein 1)
- INTS6 (integrator complex subunit 6)
- HSP90AA1 (heat shock protein 90 alpha family class A member 1)
- RAB7A (RAB7A, member RAS oncogene family)
- TM4SF1 (transmembrane 4 L six family member 1)
- MAP1B (microtubule associated protein 1B)
- CD44 (CD44 molecule (IN blood group))
- ANXA2 (annexin A2)
- HSP90AB1 (heat shock protein 90 alpha family class B member 1)
- PDLIM5 (PDZ and LIM domain 5)
- IARS1 (isoleucyl-tRNA synthetase 1)
- HSPD1 (heat shock protein family D (Hsp60) member 1)
- TGFBR1 (transforming growth factor beta receptor 1)
- KYNU (kynureninase)
- TNPO1 (transportin 1)
- ELL2 (elongation factor for RNA polymerase II 2)
- RACK1 (receptor for activated C kinase 1)
- SH3KBP1 (SH3 domain containing kinase binding protein 1)
- LOC112694756 (uncharaterized LOC112694756)
- PITPNC1 (phosphatidylinositol transfer protein cytoplasmic 1)
- AGTPBP1 (ATP/GTP binding carboxypeptidase 1)
- SLC44A1 (solute carrier family 44 member 1)
- SFTPA2 (surfactant protein A2)
- POLR2A (RNA polymerase II subunit A)
- RPS23 (ribosomal protein S23)
- RPL7A (ribosomal protein L7a)
- SMOC1 (SPARC related modular calcium binding 1)
- CREB5 (cAMP responsive element binding protein 5)
- DYNC1H1 (dynein cytoplasmic 1 heavy chain 1)
- MORF4L2 (mortality factor 4 like 2)
- HNRNPC (heterogeneous nuclear ribonucleoprotein C)
- RPS14 (ribosomal protein S14)
- RPL7 (ribosomal protein L7)
- PPIA (peptidylprolyl isomerase A)
- RPL23 (ribosomal protein L23)
- HSPA9 (heat shock protein family A (Hsp70) member 9)
- OXSR1 (oxidative stress responsive kinase 1)
- NT5C2 (5'-nucleotidase, cytosolic II)
- GFPT1 (glutamine--fructose-6-phosphate transaminase 1)
- CTNNA1 (catenin alpha 1)
- POTEF (POTE ankyrin domain family member F)
- COPA (coat protein complex I subunit alpha)
- PHLDA1 (pleckstrin homology like domain family A member 1)
- SCD (stearoyl-CoA desaturase)
- HDLBP (high density lipoprotein binding protein)
- RPLP1 (ribosomal protein lateral stalk subunit P1)
- LRPPRC (leucine rich pentatricopeptide repeat containing)
- RPS25 (ribosomal protein S25)
- CITED2 (Cbp/p300 interacting transactivator with ED-rich tail 2)
- SQSTM1 (sequestosome 1)
- EGR1 (early growth response 1)
- MAP7 (microtubule associated protein 7)
- ZEB2 (zinc finger E-box binding homeobox 2)
- GLRX (glutaredoxin)
- PRRC2C (proline rich coiled-coil 2C)
- ANXA1 (annexin A1)
- USP53 (ubiquitin specific peptidase 53)
- HUWE1 (HECT, UBA and WWE domain containing E3 ubiquitin protein ligase 1)
- RPL28 (ribosomal protein L28)
